etamivan-1730
Homo sapiens, Harmonizome dataset CMAP Signatures of Differentially Expressed Genes for Small Molecules

Set type: small molecule perturbation
Association: gene-small molecule associations by differential expression of gene following small molecule perturbation
Measurement: gene expression by microarray

Increased expression (99):
AKR1C1, AMT, ANK2, AP3D1, ARHGAP33, ARHGEF11, ARVCF, ATG10, ATG13, ATXN2, BBC3, BCAT1, BIN1, CAPN5, CCDC40, CDC42EP4, CELA3A, CENPT, CEP152, CHAF1B, COMMD4, CPNE1, CRAT, DIO2, DNAJC17,
DYRK2, ECE2, EFNB3, EXD3, FBXO31, FPR3, GCDH, GJB3, GJD2, GON4L, GSDMD, GSN, H2BC10, HAO2, IDI2-AS1, IDS, IGHM, KCNJ15, KDM4B, KLHL18, LLGL1, LOXL2, LY6G6C, MAP3K14, MAST2,
MCC, MID1, MST1, NPDC1, NPFFR1, NXPH3, PDCD6, PELP1, PIAS4, PLIN2, PSG9, PTGDS, PTGS1, PTK2, PVRIG, RAMP3, RHOT2, RPAIN, RRP1, RUNX1, SATB1, SCAF4, SEC23IP, SEC31B, SLC6A3,
SLC7A9, SMAD3, SNTA1, SOD3, SPIDR, SPOCK2, SPSB3, SRD5A1, TBX6, TCAF1, TCTN1, TGFB3, TLN1, TMED1, TMPRSS5, TPRA1, TRADD, UPK1B, WDR13, WDTC1, YWHAE, ZFYVE9, ZNF589, ZNF783

Decreased expression (100):
ANKRA2 AP1G2 ARID4A ATP6AP1 BCOR BRD9 C1QTNF1 CCL2 CFAP74 CHUK CLEC7A CPOX CTNNAL1 CYCS DAAM1 DBF4B DDX54 DENND4A DIXDC1 DPP3 DYNC1I2 ENO2 ERF ERMP1 FAM222B
FBXO46 FBXO5 FCHO1 FGF4 FGL1 FLI1 FTH1P5 GNA12 GPATCH1 H2BC12L HERC2 KATNA1 KATNBL1 KIF3B KTN1 LOC642236 LSP1 MAD2L1 MAEA MBD5 MCM10 MFSD12 MINDY3 MRPL19 MRPL28
MRPS7 MTCH2 NAGK NEAT1 NEU1 NHLRC2 NIP7 PAQR3 PCNA PDGFC PELI1 PEX12 PEX26 PIGK PIP5K1C PLA2G4A POLD4 PRKCD PRPF39 RAP1A RGS13 RHOH RP2 RPS6KB1 RRN3
SEC61G SH3GL1 SLC25A22 SMNDC1 SND1 SNX6 SSR3 SUN2 SUPT3H SUPT5H TFB2M TIPRL TMBIM4 TMEM135 TNF TOMM22 TRIM8 TSEN34 TVP23B TYW2 UGDH UTP11 WT1-AS ZEB2 ZNF250
